Set: Belinostat_NCI-H1792
Species: Homo sapiens
Database: Harmonizome dataset Tahoe Therapeutics Tahoe 100M Perturbation Atlas
Description: Belinostat perturbation in NCI-H1792 cell line (Tahoe Therapeutics)
Set type: drug perturbation
Association: gene-drug perturbation associations by differential expression of gene following drug perturbation
Measurement: gene expression by RNA-seq

Increased expression (100):
- SDK1 (sidekick cell adhesion molecule 1)
- P4HB (prolyl 4-hydroxylase subunit beta)
- PCBP2 (poly(rC) binding protein 2)
- HSP90B1 (heat shock protein 90 beta family member 1)
- HSP90AB1 (heat shock protein 90 alpha family class B member 1)
- CXCL8 (C-X-C motif chemokine ligand 8)
- AGAP1 (ArfGAP with GTPase domain, ankyrin repeat and PH domain 1)
- APLP2 (amyloid beta precursor like protein 2)
- RABGEF1 (RAB guanine nucleotide exchange factor 1)
- AKAP12 (A-kinase anchoring protein 12)
- CANX (calnexin)
- VIM (vimentin)
- FN1 (fibronectin 1)
- ITPR1 (inositol 1,4,5-trisphosphate receptor type 1)
- HIVEP2 (HIVEP zinc finger 2)
- CDH13 (cadherin 13)
- FAM20C (FAM20C golgi associated secretory pathway kinase)
- KDM2A (lysine demethylase 2A)
- NAV2 (neuron navigator 2)
- SERPINE1 (serpin family E member 1)
- GBE1 (1,4-alpha-glucan branching enzyme 1)
- ABTB2 (ankyrin repeat and BTB domain containing 2)
- ZSWIM6 (zinc finger SWIM-type containing 6)
- P4HA1 (prolyl 4-hydroxylase subunit alpha 1)
- OS9 (OS9 endoplasmic reticulum lectin)
- STC1 (stanniocalcin 1)
- UBR5 (ubiquitin protein ligase E3 component n-recognin 5)
- ENO1 (enolase 1)
- CAMK1D (calcium/calmodulin dependent protein kinase ID)
- PLOD2 (procollagen-lysine,2-oxoglutarate 5-dioxygenase 2)
- PABPC1 (poly(A) binding protein cytoplasmic 1)
- MTSS1 (MTSS I-BAR domain containing 1)
- SOD2 (superoxide dismutase 2)
- HSPA5 (heat shock protein family A (Hsp70) member 5)
- AKAP13 (A-kinase anchoring protein 13)
- CALR (calreticulin)
- HNRNPA2B1 (heterogeneous nuclear ribonucleoprotein A2/B1)
- SPAG9 (sperm associated antigen 9)
- PPP1R15A (protein phosphatase 1 regulatory subunit 15A)
- HNRNPA1 (heterogeneous nuclear ribonucleoprotein A1)
- LDHA (lactate dehydrogenase A)
- ZFAND3 (zinc finger AN1-type containing 3)
- SFTPA2 (surfactant protein A2)
- GPRC5A (G protein-coupled receptor class C group 5 member A)
- ATXN1 (ataxin 1)
- GFPT1 (glutamine--fructose-6-phosphate transaminase 1)
- SLC5A3 (solute carrier family 5 member 3)
- EXT1 (exostosin glycosyltransferase 1)
- INTS6 (integrator complex subunit 6)
- GALNT18 (polypeptide N-acetylgalactosaminyltransferase 18)
- RAP1B (RAP1B, member of RAS oncogene family)
- RBMS3 (RNA binding motif single stranded interacting protein 3)
- YBX1 (Y-box binding protein 1)
- PTGS2 (prostaglandin-endoperoxide synthase 2)
- MAGI2 (membrane associated guanylate kinase, WW and PDZ domain containing 2)
- NEDD4L (NEDD4 like E3 ubiquitin protein ligase)
- SEPTIN9 (septin 9)
- UBA6 (ubiquitin like modifier activating enzyme 6)
- MYH9 (myosin heavy chain 9)
- RAB1A (RAB1A, member RAS oncogene family)
- BNIP3L (BCL2 interacting protein 3 like)
- ASCC3 (activating signal cointegrator 1 complex subunit 3)
- DDIT3 (DNA damage inducible transcript 3)
- GMDS (GDP-mannose 4,6-dehydratase)
- MCL1 (MCL1 apoptosis regulator, BCL2 family member)
- RAB8B (RAB8B, member RAS oncogene family)
- NFAT5 (nuclear factor of activated T cells 5)
- ASPH (aspartate beta-hydroxylase)
- RIOK3 (RIO kinase 3)
- RAI1 (retinoic acid induced 1)
- BIRC3 (baculoviral IAP repeat containing 3)
- IGFBP3 (insulin like growth factor binding protein 3)
- VEGFA (vascular endothelial growth factor A)
- GRB10 (growth factor receptor bound protein 10)
- PTMA (prothymosin alpha)
- EEF2 (eukaryotic translation elongation factor 2)
- EEF1A1 (eukaryotic translation elongation factor 1 alpha 1)
- TFPI2 (tissue factor pathway inhibitor 2)
- SQSTM1 (sequestosome 1)
- RPLP0 (ribosomal protein lateral stalk subunit P0)
- TGFB1 (transforming growth factor beta 1)
- MAML3 (mastermind like transcriptional coactivator 3)
- FAM107B (family with sequence similarity 107 member B)
- ERO1A (endoplasmic reticulum oxidoreductase 1 alpha)
- RBPJ (recombination signal binding protein for immunoglobulin kappa J region)
- MAP2K1 (mitogen-activated protein kinase kinase 1)
- DYNC1H1 (dynein cytoplasmic 1 heavy chain 1)
- GOLGA4 (golgin A4)
- APP (amyloid beta precursor protein)
- RERE (arginine-glutamic acid dipeptide repeats)
- HIP1 (huntingtin interacting protein 1)
- EFNA5 (ephrin A5)
- COG5 (component of oligomeric golgi complex 5)
- TTC3 (tetratricopeptide repeat domain 3)
- RUNX1 (RUNX family transcription factor 1)
- LOX (lysyl oxidase)
- PDIA4 (protein disulfide isomerase family A member 4)
- PTK2 (protein tyrosine kinase 2)
- LOXL2 (lysyl oxidase like 2)
- UBE2E2 (ubiquitin conjugating enzyme E2 E2)

Decreased expression (100):
CD44 CD55 OSMR ZEB2 GLCCI1 HIF1A RAB27B ABCA1 FNDC3B KYNU PITPNC1 ETV6 HEG1 NTN4 TMSB10 PAPPA NRP1 NPC1 EGR1 AOPEP CSGALNACT1 RBM39 NCOA7 CYP1B1 ZMYND8
SEMA3A IL1R1 COXFA4L3 ZNF385D ELL2 INPP4B IER3 ENOSF1 RAD51B VPS54 KMT2E DDX60L RUNX2 TMEM131 RNF24 VRK2 GPCPD1 TNNC1 PTPRR LOC102724023 RBMS1 KSR1 TFPI DPYSL3 RHOBTB3
LRMDA RPL35A SLC7A11 EDIL3 EPC1 GCC2 NR3C1 TIMP1 PARP4 SYNJ2 MX2 UBE2E3 CDK17 KCNQ5 MAN2A1 MAP3K5 MAML2 TBL1X WSB1 RALA GRAMD1B EHBP1 ZC3H12C FHL2 RAI14
HIPK2 CD58 ATM ZBTB38 CFLAR ARHGAP5 ATXN10 ICA1 KLF6 RPS19 PHF14 ADD3 EVA1C SPRED2 MEIS1 DCLK2 NHS WIPI1 EGFR TMEM87A BHLHE40 STXBP5 ANKH DST NPEPPS
